Organism: Homo sapiens
Source: Harmonizome dataset Tahoe Therapeutics Tahoe 100M Perturbation Atlas
Set type: drug perturbation
Association: gene-drug perturbation associations by differential expression of gene following drug perturbation
Measurement: gene expression by RNA-seq

Increased expression (100):
- ITGA2 (integrin subunit alpha 2)
- SERPINE1 (serpin family E member 1)
- IGF2 (insulin like growth factor 2)
- PLCB1 (phospholipase C beta 1)
- SVIL (supervillin)
- MT2A (metallothionein 2A)
- AKAP12 (A-kinase anchoring protein 12)
- PLOD2 (procollagen-lysine,2-oxoglutarate 5-dioxygenase 2)
- ERRFI1 (ERBB receptor feedback inhibitor 1)
- GBE1 (1,4-alpha-glucan branching enzyme 1)
- EPAS1 (endothelial PAS domain protein 1)
- DSPP (dentin sialophosphoprotein)
- SORL1 (sortilin related receptor 1)
- RUNX1 (RUNX family transcription factor 1)
- SAMD4A (sterile alpha motif domain containing 4A)
- GK (glycerol kinase)
- TIMP1 (TIMP metallopeptidase inhibitor 1)
- ANKRD1 (ankyrin repeat domain 1)
- IGFBP1 (insulin like growth factor binding protein 1)
- PRAG1 (PEAK1 related, kinase-activating pseudokinase 1)
- ATXN1 (ataxin 1)
- FAM13A (family with sequence similarity 13 member A)
- GRB10 (growth factor receptor bound protein 10)
- PITPNC1 (phosphatidylinositol transfer protein cytoplasmic 1)
- EIF4G3 (eukaryotic translation initiation factor 4 gamma 3)
- IMMP2L (inner mitochondrial membrane peptidase subunit 2)
- MCL1 (MCL1 apoptosis regulator, BCL2 family member)
- BCL2L1 (BCL2 like 1)
- FOXP1 (forkhead box P1)
- DCBLD2 (discoidin, CUB and LCCL domain containing 2)
- RAI14 (retinoic acid induced 14)
- ITGB5 (integrin subunit beta 5)
- SPATS2L (spermatogenesis associated serine rich 2 like)
- UACA (uveal autoantigen with coiled-coil domains and ankyrin repeats)
- TNS1 (tensin 1)
- CD55 (CD55 molecule (Cromer blood group))
- ARFGEF3 (ARFGEF family member 3)
- TBC1D22A (TBC1 domain family member 22A)
- SYNE1 (spectrin repeat containing nuclear envelope protein 1)
- TBC1D8 (TBC1 domain family member 8)
- MBNL2 (muscleblind like splicing regulator 2)
- NEDD9 (neural precursor cell expressed, developmentally down-regulated 9)
- DUSP6 (dual specificity phosphatase 6)
- SMYD3 (SET and MYND domain containing 3)
- JAK1 (Janus kinase 1)
- ARHGAP21 (Rho GTPase activating protein 21)
- DDIT4 (DNA damage inducible transcript 4)
- MTSS1 (MTSS I-BAR domain containing 1)
- UBR4 (ubiquitin protein ligase E3 component n-recognin 4)
- ACSL3 (acyl-CoA synthetase long chain family member 3)
- SIPA1L1 (signal induced proliferation associated 1 like 1)
- FAM107B (family with sequence similarity 107 member B)
- ZBTB38 (zinc finger and BTB domain containing 38)
- MACF1 (microtubule actin crosslinking factor 1)
- FOS (Fos proto-oncogene, AP-1 transcription factor subunit)
- TCIM (transcriptional and immune response regulator)
- ERN1 (endoplasmic reticulum to nucleus signaling 1)
- FAM117B (family with sequence similarity 117 member B)
- ASAP2 (ArfGAP with SH3 domain, ankyrin repeat and PH domain 2)
- PCBP1 (poly(rC) binding protein 1)
- EHBP1 (EH domain binding protein 1)
- BCAS3 (BCAS3 microtubule associated cell migration factor)
- AHNAK (AHNAK nucleoprotein)
- ANKRD11 (ankyrin repeat domain 11)
- SMAD3 (SMAD family member 3)
- SLC2A3 (solute carrier family 2 member 3)
- AGAP1 (ArfGAP with GTPase domain, ankyrin repeat and PH domain 1)
- PDGFB (platelet derived growth factor subunit B)
- SLC4A7 (solute carrier family 4 member 7)
- ZEB1 (zinc finger E-box binding homeobox 1)
- PAWR (pro-apoptotic WT1 regulator)
- FERMT1 (FERM domain containing kindlin 1)
- EEPD1 (endonuclease/exonuclease/phosphatase family domain containing 1)
- SHB (SH2 domain containing adaptor protein B)
- FRMD5 (FERM domain containing 5)
- ATF3 (activating transcription factor 3)
- HIVEP2 (HIVEP zinc finger 2)
- KRT23 (keratin 23)
- CCDC88A (coiled-coil and HOOK domain protein 88A)
- HPCAL1 (hippocalcin like 1)
- OGA (O-GlcNAcase)
- PTPRN2 (protein tyrosine phosphatase receptor type N2)
- FOSB (FosB proto-oncogene, AP-1 transcription factor subunit)
- KLF6 (KLF transcription factor 6)
- YME1L1 (YME1 like 1 ATPase)
- ENKUR (enkurin, TRPC channel interacting protein)
- RABGAP1L (RAB GTPase activating protein 1 like)
- FEZ2 (fasciculation and elongation protein zeta 2)
- GALNT2 (polypeptide N-acetylgalactosaminyltransferase 2)
- TLE4 (TLE family member 4, transcriptional corepressor)
- EIF3A (eukaryotic translation initiation factor 3 subunit A)
- DNAH17 (dynein axonemal heavy chain 17)
- TMEM181 (transmembrane protein 181)
- ACSL5 (acyl-CoA synthetase long chain family member 5)
- ESYT2 (extended synaptotagmin 2)
- RASA2 (RAS p21 protein activator 2)
- KYNU (kynureninase)
- MT1X (metallothionein 1X)
- ASAP1 (ArfGAP with SH3 domain, ankyrin repeat and PH domain 1)
- DHRS2 (dehydrogenase/reductase 2)

Decreased expression (100):
- SERPINA3 (serpin family A member 3)
- APOB (apolipoprotein B)
- APOA2 (apolipoprotein A2)
- FNDC3B (fibronectin type III domain containing 3B)
- FN1 (fibronectin 1)
- C3 (complement C3)
- ACSL4 (acyl-CoA synthetase long chain family member 4)
- ROBO1 (roundabout guidance receptor 1)
- HSP90B1 (heat shock protein 90 beta family member 1)
- EML4 (EMAP like 4)
- LRMDA (leucine rich melanocyte differentiation associated)
- SLC38A2 (solute carrier family 38 member 2)
- AHSG (alpha 2-HS glycoprotein)
- RPS24 (ribosomal protein S24)
- PTPRM (protein tyrosine phosphatase receptor type M)
- TMSB10 (thymosin beta 10)
- MAN1A1 (mannosidase alpha class 1A member 1)
- MAP4K4 (mitogen-activated protein kinase kinase kinase kinase 4)
- SESTD1 (SEC14 and spectrin domain containing 1)
- HMGA1 (high mobility group AT-hook 1)
- RPL11 (ribosomal protein L11)
- TPT1 (tumor protein, translationally-controlled 1)
- RPL35A (ribosomal protein L35a)
- RPL23 (ribosomal protein L23)
- RPS6 (ribosomal protein S6)
- RPL37A (ribosomal protein L37a)
- RPS21 (ribosomal protein S21)
- A2M (alpha-2-macroglobulin)
- TFPI (tissue factor pathway inhibitor)
- VEGFA (vascular endothelial growth factor A)
- ZFAND3 (zinc finger AN1-type containing 3)
- SOX5 (SRY-box transcription factor 5)
- MDM2 (MDM2 proto-oncogene)
- RERE (arginine-glutamic acid dipeptide repeats)
- MAML2 (mastermind like transcriptional coactivator 2)
- CAMK2N1 (calcium/calmodulin dependent protein kinase II inhibitor 1)
- ITGAV (integrin subunit alpha V)
- RPL31 (ribosomal protein L31)
- LYZ (lysozyme)
- RBM39 (RNA binding motif protein 39)
- TM4SF1 (transmembrane 4 L six family member 1)
- RPL34 (ribosomal protein L34)
- FTL (ferritin light chain)
- ABCA1 (ATP binding cassette subfamily A member 1)
- SLC6A14 (solute carrier family 6 member 14)
- RPLP2 (ribosomal protein lateral stalk subunit P2)
- SOD2 (superoxide dismutase 2)
- PTPRK (protein tyrosine phosphatase receptor type K)
- APOE (apolipoprotein E)
- NPAS2 (neuronal PAS domain protein 2)
- ITPR2 (inositol 1,4,5-trisphosphate receptor type 2)
- EXT1 (exostosin glycosyltransferase 1)
- UBE2D2 (ubiquitin conjugating enzyme E2 D2)
- GNAS (GNAS complex locus)
- VPS54 (VPS54 subunit of GARP complex)
- CALR (calreticulin)
- EPS8 (EGFR pathway substrate 8, signaling adaptor)
- RPL26 (ribosomal protein L26)
- PPP2R5E (protein phosphatase 2 regulatory subunit B'epsilon)
- PTTG1IP (PTTG1 interacting protein)
- APOH (apolipoprotein H)
- UBC (ubiquitin C)
- NFAT5 (nuclear factor of activated T cells 5)
- SERPINA1 (serpin family A member 1)
- GPC6 (glypican 6)
- RPS13 (ribosomal protein S13)
- ATP1A4 (ATPase Na+/K+ transporting subunit alpha 4)
- DTNA (dystrobrevin alpha)
- LRRTM4 (leucine rich repeat transmembrane neuronal 4)
- SCD (stearoyl-CoA desaturase)
- RPS14 (ribosomal protein S14)
- ITIH2 (inter-alpha-trypsin inhibitor heavy chain 2)
- RBPJ (recombination signal binding protein for immunoglobulin kappa J region)
- CALD1 (caldesmon 1)
- TF (transferrin)
- PTMA (prothymosin alpha)
- RPS29 (ribosomal protein S29)
- RALGAPA2 (Ral GTPase activating protein catalytic subunit alpha 2)
- GMDS (GDP-mannose 4,6-dehydratase)
- RPL37 (ribosomal protein L37)
- CYB5R3 (cytochrome b5 reductase 3)
- GSE1 (Gse1 coiled-coil protein)
- NKD1 (NKD inhibitor of Wnt signaling pathway 1)
- PLIN2 (perilipin 2)
- TBL1XR1 (TBL1X/Y related 1)
- TPM4 (tropomyosin 4)
- RPS8 (ribosomal protein S8)
- SETD5 (SET domain containing 5)
- RPL5 (ribosomal protein L5)
- FBF1 (Fas binding factor 1)
- RPS11 (ribosomal protein S11)
- KIF21A (kinesin family member 21A)
- STAU1 (staufen double-stranded RNA binding protein 1)
- RPL9 (ribosomal protein L9)
- ZFHX3 (zinc finger homeobox 3)
- ACTN4 (actinin alpha 4)
- ANKRD10 (ankyrin repeat domain 10)
- WDR45B (WD repeat domain 45B)
- TRIM26 (tripartite motif containing 26)
- GAPDH (glyceraldehyde-3-phosphate dehydrogenase)

Set: Bergenin_HepG2/C3A
Bergenin perturbation in HepG2/C3A cell line (Tahoe Therapeutics)
